Organism: Rattus norvegicus
Source: Enrichr library TG GATES 2020
Set type: genes differentially expressed in rat or human cells and tissues after a compound
Resource: https://toxico.nibiohn.go.jp/english/

Genes (81):
Hsd17b7, Pmm1, Zfyve1, Plscr1, Slc43a1, Paqr9, Krt10, Chka, Omd, Slc25a25, Tor3a, Ugt2b34l1, Cdt1, Edem1, Ndst1, Slc6a6, Inpp1, Cyp17a1, Vnn1, GM14744, Eif1a, Fads2, Faxdc2, Ddhd1, Pnpla3,
Slc22a5, Slc6a9, Prkab1, Kifc2, Aqp1, Ccnd1, Nceh1, Ptprs, Crem, Fads1, Trak1, Oas1a, Zfx, Nampt, Pxmp4, Ifit1, Arpp19, Socs2, Dbr1, Ces1d, Slc17a3, Rtn4, St3gal1, Hyls1, Bcl6b,
Fgf1, F8, Acvr1, Noct, Atxn1l, Tmem135, Vps37b, Ints6, Bambi, Irx1, St6galnac4, Glyatl2, LOC102550824, Eif4ebp3, Rps24, Fdxacb1, C5h1orf50, Clec14a, Aldh1b1, Ankrd44, Tirap, Rcan1, Slc2a5, Esrrg, Elapor1,
Nt5e, Pafah1b1, Mlc1, Siah2, Arid1a, Rcan2

Gene set: 9hr amiodarone
